HC 030031
Homo sapiens, Harmonizome dataset DeepCoverMOA Drug Mechanisms of Action

Link: https://pubchem.ncbi.nlm.nih.gov/compound/1150897
Set type: drug perturbation
Association: gene-small molecule associations by differential expression of gene following small molecule perturbation
Measurement: protein expression by mass spectrometry

High expression (100):
HSP90AB4P SLC30A5 HSP90AB3P TTPA PHF1 TRAF3IP2 ZNF624 ALDH1A1 RELCH SLC2A13 HACE1 ZMYND19 LOXL2 PPARD ARHGEF10L DOLK SMAD3 HS3ST1 ALDH1A3 NNT MARCHF6 SLC16A6 SMPD1 ANKRD40 CLCN6
WNT16 SGMS2 ADGRF1 CMPK2 RNF138 ALDH1A2 GRAMD1A TBC1D31 ALG10B PLEKHN1 HOXB8 BCLAF3 TNFRSF12A TOX2 JAK2 BBS2 RAD52 BLOC1S4 PROSER3 TFAP4 TC2N DONSON TRMT44 GRAMD2B TFAP2A
PDGFRL RXRG DCLRE1A SHROOM1 BMP8A GPN2 PARP16 ZNHIT3 BMP4 SEMA7A TOP1MT REV1 SAMD4A MUC16 TNFRSF21 CAMTA2 JMJD4 GPATCH3 KCNAB2 ELAC1 GRHL1 DMD IFT80 RAB27B RIBC2
SERPINE1 TNFRSF6B FUNDC1 KDM4D F3 BTBD3 TMEM184B FAM234B UGCG TCF7 POP5 FCHO1 MTR AGAP1 CCN2 ETS1 BCAR3 TREX1 GMEB2 IRF9 RITA1 RXRA KLHL20 ADM PRAG1

Low expression (99):
CD82, SYNE4, MCFD2, CDKN3, SYTL2, RNF17, ANO8, TTC17, PGGHG, TMSB10, NLRC3, MREG, KICS2, RAB36, PTTG1IP, ZNF354B, TCTN2, LASP1, ACTN4, AZGP1, CCDC167, CES2, NUCB2, FOXRED2, TSPOAP1,
WDR24, CHAC2, KLHL22, CD9, TMEM40, GGT2P, GFOD1, GLRX, ZDHHC18, BRSK2, MKX, ACVR1B, BAIAP2, MYL3, CLCN3, B3GALNT1, BTBD9, AHR, DAP, DNAH9, OSCP1, MYO15A, NAGPA, SELENOH, ARG2,
DDAH2, OGFOD2, ENO1, STK16, ZFP30, PEF1, PIAS3, UBQLN2, CNPY2, SLC27A3, SEZ6L2, WWC3, TTN, DBI, GPAT4, PARD6G, APOBEC3G, GCSH, PCSK9, NENF, LMF1, FAM241B, ZC3H12A, DEGS1, NAA38,
LMAN2, BSPRY, SIGMAR1, MYL6, BORCS5, ALG11, MIEN1, ZNF600, PKM, THAP9, RWDD2A, ADPRH, MR1, CIB1, TM2D3, FBXL15, PCBD2, PSEN2, BID, SEMA6B, BAK1, MNT, CALM2, COMMD8
